Carbon-Tetrachloride
Homo sapiens, Enrichr library LINCS L1000 Chem Pert Consensus Sigs

Set type: genes differentially expressed after treatment with a drug or compound
Resource: https://maayanlab.cloud/sigcom-lincs/#/Download

Up-regulated or higher (245):
ABCC4, ACACA, ACAT2, ACLY, ADGRG6, AGRN, AK4, ALDH3B2, ALDOA, ALOX15, APH1A, AQP5, ARHGDIB, ARHGEF12, ARMC1, ATP11B, ATP2B4, ATP5MC3, AURKB, BCL3, BGN, BIRC5, BPIFA1, BST2, C1QBP,
CALR, CAPRIN1, CASP7, CCNA2, CCNB1, CCNF, CCT2, CDC123, CDC42, CDH6, CEMIP, CHCHD7, CHD1L, CHI3L1, CHL1, COL4A5, COL5A1, CTSZ, CYTL1, DAPK1, DCP2, DCTPP1, DHCR24, DHRS2, DKC1,
DLGAP5, DNAJA1, EAPP, EFEMP1, EIF2S3, EIF4G2, EIF5, EIF5A, EIF5B, ELAVL1, ENO1, FAM13B, FASN, FBN2, FBXO9, FCGBP, FCMR, FGFR3, FLG, FLNA, FN1, FRS2, FXYD5, GAL, GALNT14,
GALNT2, GLOD4, GRWD1, GSPT2, GYS1, HCLS1, HEATR1, HMG20B, HMGCS1, HMMR, HNRNPA0, HNRNPM, HOXB2, HOXB7, HS3ST1, HSPA14, HSPA8, HSPD1, HYOU1, IDI1, IFRD2, IKBKE, IKZF1, IL1RAP, IL2RG,
IL6ST, IL7R, IRF4, JADE2, JCHAIN, JPT1, KDM5D, KDM6A, KIF20A, KIF2A, KPNA2, KRT8, LAPTM5, LBH, LMNB1, LMNB2, LPAR6, LPIN1, LTBP1, LUC7L3, LY6E, LYPD1, LYPLA1, MAGEA12, MATR3,
MMD, MMP10, MN1, MOXD1, MREG, MRPL15, MRPS12, MRPS2, MTRR, MUC16, MZB1, NAT1, NBPF10, NCAPH, NELL2, NF1, NHERF1, NLRP2, NSMF, NXN, OGT, OSMR, PAEP, PARP4, PCNA,
PDCD10, PDIA6, PFKL, PFKP, PGAP1, PGGHG, PGK1, PITX1, PKM, PLCXD1, PLIN3, PLK1, PLOD2, PLTP, PNMA2, PRKCA, PRKCI, PSMD10, PTPN13, PTPRZ1, PXDN, RBM39, RIPK4, RPS6KA3, RRS1,
RUNX3, S100A11, S100A2, SC5D, SCEL, SELENOT, SEMA3A, SEMA3C, SET, SF3B1, SIRT3, SLC25A24, SLC2A5, SOAT1, SORL1, SPARC, SPIN1, SPINK5, SQLE, SRC, SRSF1, SST, SUB1, SUMO3, TACSTD2,
TAGLN2, TASP1, TFB2M, TFPI2, TFRC, TGFB1, TGM2, THBS1, THBS2, TMEM70, TMPRSS4, TNC, TOP2A, TPM4, TPX2, TRAF3, TRAM1, TXNDC9, TYRP1, UBE2C, UBE2M, UBP1, UBR5, UGCG, UPK1B,
UQCRFS1, URI1, VAMP8, VBP1, VPS72, WASF1, WDR37, WNT5A, YME1L1, YWHAE, ZBTB1, ZMYND11, ZNF134, ZNF207, ZNF217, ZNF22, ZNF432, ZNF544, ZNF586, ZNF587

Down-regulated or lower (241):
ACOT13, ADGRF5, ADH1B, ADIRF, AGR2, AGTR1, AKR1C1, AKR1C3, ALDH1A1, APBB2, APOD, APOLD1, AREG, ASPN, ATP10D, ATP8A1, AZGP1, BASP1, BCL11A, BEX1, BSCL2, BTG1, BTN3A3, C1S, CALHM2,
CAV1, CCL8, CCN1, CD14, CDC42EP3, CDH1, CEACAM5, CEACAM6, CEBPB, CES1, CHMP4A, CHN2, CIAO3, CLEC3B, CLGN, CLIC4, CRABP1, CREM, CRISP3, CSGALNACT1, CXCL10, CXCL12, CXCL2, CXCL3, CXCL9,
CYBRD1, CYP1B1, CYP26B1, DACH1, DAXX, DCLK1, DDAH1, DHRS7, DKK1, DKK2, DLX2, DNAJC12, DNMBP, DRAP1, DRC9, DYSF, EDNRA, EFHD1, ELOB, ENPEP, ENPP1, ENPP2, EPCAM, EPS8, FAXDC2,
FGF13, FGF9, FGL2, FMO1, FMOD, FRY, FTH1, FUCA1, FXYD6, GABRP, GALC, GDF15, GEM, GRB14, GRIA2, GSTA1, GSTK1, HERPUD1, HLA-B, HLA-DOB, HLA-F, HSD17B11, HTATIP2, IFI27, IFI6,
IFIT1, IGFBP5, IL17RB, IL6, IRF6, IRS1, IRS2, ISG15, JAM2, JAM3, KAZN, KCNJ8, KCNK3, KLF4, KYNU, LCK, LDB2, LGALS3, LGR5, MAMLD1, MAP7, MBNL2, MFAP5, MGP, MGST3,
MMP9, MSLN, MSX1, MT1E, MT1F, MT1M, MT1X, MX1, NAMPT, NDUFAF3, NEBL, NEFM, NELFE, NFASC, NFATC3, NME3, NPTX2, NPY1R, NT5E, NTRK2, NUDT9, NUPR1, OGDH, OLFM4, OPHN1,
OSR2, P2RY14, P4HTM, PAPSS2, PCSK1, PDE8B, PDK4, PER2, PERP, PFDN2, PGAP3, PHLDA1, PIGP, PIP5K1B, PLA2G4C, PLPP1, PLPP3, PROM1, PRSS3, PSAT1, PSMB9, PTGDS, PTK2, PTPRN2, QDPR,
RAPGEF5, RARRES1, RBPJ, REEP1, RGCC, RNASE1, RRAGD, RTN1, RUNDC3B, S100A8, S100P, SAV1, SCD5, SCGB1D2, SCGB2A1, SCGB2A2, SCPEP1, SEC62, SELENOP, SERPINA1, SERPINA3, SERPINA5, SERPINB1, SERPINB9, SERPINI1,
SFRP1, SFRP4, SIDT2, SLC17A3, SLC2A10, SLC39A14, SNAP25, SNX10, SORBS2, SOX9, SPARCL1, SQSTM1, STAG3, STC1, STC2, STIMATE, STN1, SYT1, TAP1, TENT5A, TESMIN, TMSB15A, TNFAIP6, TPPP3, TPSAB1,
TPSB2, TRIM8, TSC22D2, TSPAN13, TSPAN4, TSPAN7, TST, UCHL1, UGDH, VEGFA, VNN1, VSNL1, WFS1, WLS, ZBTB20, ZDHHC11
